# CPC006 LOVO 6H-15-deoxy-?12,14-prostaglandin j2-10.0

Organism: Homo sapiens
Source: Enrichr library LINCS L1000 Chem Pert
Set type: genes differentially expressed after treatment with a drug or compound
Resource: https://clue.io/

Up-regulated or higher (73):
POLR2I EP300 HAVCR1 BNC2 CDHR1 CHD3 HSP90B1 CUL9 ETHE1 INTS3 CENPN DICER1 ALDOB SMC1A RPAP1 CD81 PPIG NR0B1 ADAT1 DST ERLIN1 METTL4 KAT6A AKAP13 PTK2B
AMZ2 ELK4 CLN3 IL6ST KCND3 ASF1A PLCE1 ATG9A CANT1 COPZ2 HLTF AP1M2 GNG5 MISP ERGIC3 IL13RA1 CASKIN2 GYG2 AMT KBTBD2 ADCY2 NOC2L HLF DNAH9 ARHGAP35
CAPZA2 ABCC3 PLXNA1 NR0B2 DCUN1D4 SH3BP5 LOC100170939 DNAH3 PHGDH C6orf62 DPT RBMX ESR1 ANKRD12 B3GALT1 ANK1 DTNA ABCA1 APBB2 SYNGR3 CEP97 ADH5 HEBP1

Down-regulated or lower (45):
- PIK3R4 (phosphoinositide-3-kinase regulatory subunit 4)
- IL22RA1 (interleukin 22 receptor subunit alpha 1)
- DENR (density regulated re-initiation and release factor)
- CLN5 (CLN5 lysosomal BMP synthase)
- RAB11FIP2 (RAB11 family interacting protein 2)
- EYA2 (EYA transcriptional coactivator and phosphatase 2)
- ZNF862 (zinc finger protein 862)
- DRAM1 (DNA damage regulated autophagy modulator 1)
- ITPR1 (inositol 1,4,5-trisphosphate receptor type 1)
- CPOX (coproporphyrinogen oxidase)
- CD6 (CD6 molecule)
- CDK5R1 (cyclin dependent kinase 5 regulatory subunit 1)
- CFLAR (CASP8 and FADD like apoptosis regulator)
- CGREF1 (cell growth regulator with EF-hand domain 1)
- SGF29 (SAGA complex associated factor 29)
- HBB (hemoglobin subunit beta)
- LDAH (lipid droplet associated hydrolase)
- CLCN6 (Cl-/H+ antiporter 6)
- TANC2 (tetratricopeptide repeat, ankyrin repeat and coiled-coil containing 2)
- LEPR (leptin receptor)
- CTAGE11P (CTAGE family member 11, pseudogene)
- H4C4 (H4 clustered histone 4)
- ARHGAP33 (Rho GTPase activating protein 33)
- COL4A3 (collagen type IV alpha 3 chain)
- ZNF83 (zinc finger protein 83)
- AFM (afamin)
- ADAMTS7 (ADAM metallopeptidase with thrombospondin type 1 motif 7)
- CDC14B (cell division cycle 14B)
- GTF2E2 (general transcription factor IIE subunit 2)
- TALDO1 (transaldolase 1)
- FGA (fibrinogen alpha chain)
- NALF2 (NALCN channel auxiliary factor 2)
- GAD2 (glutamate decarboxylase 2)
- PDE4DIP (phosphodiesterase 4D interacting protein)
- BCL7A (BAF chromatin remodeling complex subunit BCL7A)
- IARS2 (isoleucyl-tRNA synthetase 2, mitochondrial)
- URI1 (URI1 prefoldin like chaperone)
- TICAM1 (TIR domain containing adaptor molecule 1)
- FPGS (folylpolyglutamate synthase)
- PTPRF (protein tyrosine phosphatase receptor type F)
- VAV3 (vav guanine nucleotide exchange factor 3)
- ALOX5AP (arachidonate 5-lipoxygenase activating protein)
- ZNF821 (zinc finger protein 821)
- KIAA0509
- NUBPL (NUBP iron-sulfur cluster assembly factor, mitochondrial)
